Organism: Homo sapiens
Source: Harmonizome dataset Carcinogenome Chemical Perturbation Carcinogenicity Signatures
Set type: small molecule perturbation
Association: gene-small molecule perturbation associations by differential expression of gene following small molecule perturbation
Measurement: gene expression by L1000 assay

Increased expression (8):
MEF2C TIMM22 MAP3K5 FZD1 MYBPC1 TAC4 P4HA2 PSMD3

Decreased expression (22):
MSMO1, PLS1, CAB39, CD24, CDC20, FDFT1, SQLE, ANXA3, NSDHL, INSIG1, MYL9, CXCL2, HMGCS1, TP53I3, GAS6, SPAG1, MELK, MISP, JADE3, PTGS2, DYNC1LI1, RFTN1

Set: CRCGN015_MCF10A_48H:E04
tricresyl phosphate 100.97 um perturbation at 48 h in MCF10A (Carcinogenome)
